Organism: Homo sapiens
Source: Enrichr library LINCS L1000 Chem Pert Consensus Sigs
Set type: genes differentially expressed after treatment with a drug or compound
Resource: https://maayanlab.cloud/sigcom-lincs/#/Download

Up-regulated or higher (246):
ACADVL, ACYP1, ADAMTS5, ADAP1, ADAT1, ADD3, ADIRF, AGR2, AKR1B1, AKR1C3, AKR7A2, ALDH1A3, ALOX5, AMIGO2, ANPEP, AOC1, APOBEC3B, ARAP3, ARHGAP19, ARHGEF40, B4GALT5, BICC1, BST2, BTG1, C7,
CARMIL1, CCNB1, CD320, CD36, CDC45, CDC7, CDH1, CDH17, CDKN1B, CDKN2A, CEACAM5, CFD, CHAC1, CHL1, CHST2, CIB2, CLC, CLGN, CNPY3, COL6A3, CPA3, CTH, CX3CL1, CXCL1, CXCL14,
CXCL2, CXCL3, CXCL6, CXCL8, DAAM2, DCK, DCPS, DDAH1, DDX42, DEFA5, DEFA6, DHRS11, DLX2, DNAJA3, DNAJC6, DUSP6, E2F2, EDNRB, EFNB2, EGF, EGR3, EIF4E, ELF3, EMP2, ENOPH1,
EPCAM, ERAP1, ERI2, ERLIN2, ETV4, FAM111A, FBLN1, FCGR3B, FKBP9, G0S2, G3BP1, GALNT3, GAREM1, GDF15, GEM, GINS2, GMPR, GPAA1, GPC3, GPD1L, GPX2, GTPBP2, HAT1, HBB, HEPH,
HES1, HEY1, HGF, HIC2, HSD17B8, ID4, IKZF1, IL11RA, IL1R1, IL6, IRS2, ISYNA1, KAT2B, KAZN, KCTD14, KDM6A, KLK6, KRT20, KRT8, LCN2, LEF1, LGALS3, LGR4, LGR5, LRP4,
LSM5, LTBP3, LXN, LYPD1, MAD2L1, MARCKSL1, MDK, METTL9, MID1, MINPP1, MMD, MRPS16, MSANTD2, MSLN, MTERF3, MUC16, NAT1, NAV2, NCAPD3, NFKBIE, NID1, NID2, NPAS2, NPTX2, OAT,
OLFM4, PACSIN2, PCOLCE, PDGFD, PDGFRL, PDLIM4, PEX11A, PGGHG, PIGF, PIR, PJA1, PLAAT3, PLAT, PLEKHF2, PLIN2, PLXDC1, PLXNA1, POLE2, PPARG, PRDX2, PRSS3, PTGER4, PTX3, PUF60, QPCT,
RAB15, REG1A, REG1B, REG3A, RMDN1, RNASE1, RNF167, RPIA, S100P, SCAND1, SCRIB, SCUBE2, SELENOP, SEMA5A, SHOX2, SLC14A1, SLC20A1, SLC25A6, SLC37A4, SLC39A4, SLC7A1, SLIT2, SMARCD3, SMC1A, SORL1,
SOX9, SPINK1, SPOCK1, SPRY1, SPRY2, SPRY4, SRPX, SST, STC2, STUB1, SYBU, TBC1D16, TBC1D4, TBC1D9, TBX3, TCF7, TFF3, THEM6, TIAM1, TIMP4, TM7SF2, TMEM100, TMEM106C, TMPRSS4, TMSB15A,
TNC, TNFAIP2, TOP2A, TRAPPC4, TRIB2, TRIM2, TRIOBP, TRMT5, TSPAN8, TST, TXNDC9, UBE2C, UCP2, VAT1, VCAM1, VEGFA, ZBTB18, ZNF586, ZNF706, ZRSR2, ZWINT

Down-regulated or lower (249):
CD163, MMP7, PLIN3, CDC123, SERINC1, MALL, GNAI1, KRT16, KRT6B, SLC7A7, CES1, THBS4, CYP2C8, ECM1, GPER1, BCHE, CD40, RBPJ, DUOX1, TNNC1, ERG, CRIP1, DES, NPR3, POLR2I,
CYP27B1, ZMAT3, ABCG1, SERPINB7, KRT17, KYNU, DSP, DRC9, IL1RN, MLLT3, PCYOX1, TRPM4, PLEKHA1, AK4, FLI1, MYL1, CSF1R, FMO3, NDUFA3, RBM42, PTPRZ1, SFRP4, MSRA, SPINK5, USP9Y,
SCEL, ZNF281, TMEM45A, PRKCQ, CAV2, DNM3, RCBTB2, ID3, CNR1, CTSS, STOM, KRT14, THBS1, RBM34, HOPX, FSCN1, FLNA, CKB, PRDX1, HSPD1, CD1E, RSL1D1, DSG3, MAOB, TPM4,
CRK, SFTPD, POSTN, RMND1, ANO1, FN1, LY6D, NAPA, CPM, ALDH3A1, FRMD4B, F2R, ANXA6, TGFB1, PRRG4, CCNA1, KMO, TTN, SPAG6, PEG3, COPS2, COPA, NUP85, CA12, KRT5,
PDLIM3, CRYAB, EFNA1, ABLIM1, PBX1, LTF, MYLK, ATP2B4, IKBKE, CA2, GBP2, ACTG2, OGFOD1, NHERF1, S100A2, KRT6A, MB, GLIPR1, IRF6, GOLGA8H, THBS2, CASQ2, ALDH1A1, CCL5, IL32,
KDM5D, HSPB1, GIMAP6, DLD, PODXL, MGP, ORM1, A2M, TUBD1, MYH2, PRKACB, KDELR1, CD14, CASD1, ENO1, SERPINB2, SLC47A1, SPINK2, ERAP2, CD9, RIOK3, DSC3, FHL1, NRIP3, SLC2A5,
CXCL9, CLCA2, HLF, FNBP1, TPI1, TBCB, CTSZ, REEP1, PIP, PNKP, FABP7, HAO2, CKM, DIPK1A, ABHD6, EIF1AY, ACTA1, PSMB8, CNN1, NOX4, KRT13, DNAJB4, MRPS12, PLN, CSRP3,
VNN1, PLEKHO1, NUCB1, MYL2, PGAM1, AOPEP, ACTC1, POLG2, TCP1, GLUL, SERPINA3, MYOT, MSN, TMEM47, RGS10, COL11A1, PKP1, PON3, AIDA, SELENOW, PERP, SCAF11, KLHL41, MYCN, ITPRID2,
SS18, CDC20, CYCS, NVL, BBOX1, MMRN1, CSDE1, HSPB8, CD52, PDHA1, PDE8B, SSBP2, SLN, ADI1, MEF2C, SORBS2, TNNC2, NR1H2, KIF14, HACD1, RFTN1, EVL, COX6B1, ATP5F1B, ITPR1,
DDX3Y, LYPD3, SCRG1, CAPRIN1, CD164, HIPK3, SLPI, CLEC2B, GALNT2, SLC2A3, SPRR1B, SLC39A8, S100A7, HPD, RHOB, PRUNE2, LAP3, TNFSF10, SPRR1A, CASP10, FBXO28, IFI16, SERPINB3, ARL6IP5

Gene set: Trimethoprim
